Set: PC12 Htt-Q74 Vs PC12 Htt-Q23 Upon 96 H Of Induction PMID28499347
Species: Mus musculus
Database: Enrichr library HDSigDB Mouse 2021
Study: PMID:28499347
Set type: gene signatures collected for Huntington's disease research
Resource: https://www.hdinhd.org/

Genes (461):
Cryl1, Tdrd5, Mpv17, Slc67a1, Ptdss2, Filip1l, Fbxo8, Fam163a, Csad, Epsti1, Bcdin3d, Clmn, Pde3a, Krt76, Sgce, Rrh, Paxip1, Enoph1, Ngly1, Parva, Decr1, Smarcd3, Erlec1, Dhx34, Mlycd,
Chrna3, Nrn1l, Thnsl2, Gse1, B4galt3, Pigt, Akr1a1, Pmm1, Rad52, Triqk, Krt18, Tm4sf1, Cadm1, Slc25a42, Lyl1, Lrpap1, Pole, Ankrd13d, Cadm2, Nmrk1, Slc25a23, Sqor, Gsta13, Ston2, Sspn,
Zfand2a, Scg2, Tmem37, Ece2, Ifitm1, Ptpra, Sfxn5, Osbpl10, Syn2, Spa17, Septin10, Slc27a1, Hoga1, Bmp7, Bcam, Nob1, Slc43a1, Mgst1, Etv5, Plekhb1, Itm2b, Efemp2, Gamt, Hes1, Stk33,
Cacnb1, Olfm2, Slc7a4, Sdc2, Ephx2, Rab3d, Drc4, Mcm5, Chchd6, Ddc, Slc30a1, Dele1, Rab26, Mat2b, Ndufv3, Gpr160, Fam162a, Mcub, Irak2, Deaf1, Macrod1, Ctsb, Pcdha5, Il17re, Trim54,
Hibadh, Nol3, Dysf, Tmem147, Epdr1, Skap1, Arrdc1, Ccl7, Snx32, Fuca2, Trappc9, Cdkn1c, Tspan1, Gjb5, Pxmp4, Uap1l1, Tmem132e, Krt8, Cxcl14, Gchfr, Mturn, Kcnip3, Tcea2, Dnaja3, Nqo1,
Ptn, Morn2, Cxxc1, Sgk1, Serpini1, Atp11a, Polr3gl, Krtcap3, Pde4b, Asic4, Pgap4, Scg5, Srebf1, Ppcs, Rragd, Mycn, Doc2b, Lrrc52, Chgb, Fam219b, Htra4, Chaf1a, Acadvl, Hadh, Prdx2,
Cryab, Hsf4, Il20ra, Bmyc, Th, Dhrs11, Rai1, Dlk1, Upp1, Atpsckmt, Eif4a2, Mpnd, Bet1l, P2ry12, Fam110b, Dgkh, Plpp1, Trim36, Tpbgl, L3hypdh, Rit1, Myof, Rabac1, Rfc3, Olfml3,
Wif1, Atcay, Epb41l4a, Tenm4, Nit1, Irf2bpl, Dync2li1, Smtn, Klhdc8b, Fahd2a, Hamp2, Armcx6, Npc2, Yipf2, Coq8b, Ngfr, Brinp2, Zmynd8, Wdr45, Sparc, Creg1, S100a4, Mx2, Galm, Zdhhc1,
Vnn1, Kash5, Styxl1, Alg11, Pold1, Slit3, Wbp1, Coq8a, Cfd, Serpine1, Cdk6, Sgpp2, Ptbp3, Paox, Mfge8, Vasn, Retsat, Trim47, Pyroxd2, Oscar, Smim14, Tcea3, Pnck, Gabarapl1, Gas1,
Tgif1, Tax1bp3, Mical2, Sytl1, Cela1, Txnip, Prkn, Fkbp14, Ifi44l, Ttll9, Apobec2, Gch1, Aig1, Tmem175, Abhd2, Lpcat2, Slc33a2, Sbds, Spag1, Wnt6, Rpusd4, Cfap53, Slc50a1, Etv4, Hcst,
Izumo4, Btbd6, Cck, Tmem176a, Tead1, Hyal1, Grk5, Phc1, Eno3, Serpinf1, Aqp11, Selenos, Afmid, Man1a2, Gadd45a, Gpr146, Pigw, Ajuba, Slc4a8, Trappc6a, Dpep3, Rhov, Gmpr, Id1, Pcolce,
Apoe, Coasy, Ggh, Dpp7, Wfdc1, C1ql1, Ech1, Rgs13, Nnat, Clu, Sec61b, Ecm1, Rasl11a, Pnpo, Tst, Abracl, Gstm5, Ttc9b, Bend6, Mipol1, Rerg, Sirt3, Fez1, Tmem179b, Htatip2,
Nexn, Sumf2, Tsku, Pnoc, Lgals1, Pinlyp, Cilp, Rbfox3, Calml4, Mccc2, Slc31a1, Usp18, Slc5a5, Sqstm1, Bok, Ppm1j, Fbp2, Tmod4, Phlda2, Nrn1, Kcng2, Acy3, Abhd4, Slc26a11, Snai2,
Jam3, Ctrc, Smarcal1, Tango2, Ctsd, Uba7, Fastk, Glod5, Stc2, Ephx1, Cln6, Map3k6, Osgin1, Lcn2, Napa, Nit2, Cyb5r3, Sox12, Ldhb, A4galt, Golm1, Pex5l, Tpm3, Pelo, Cox4i2,
Sod2, Cpq, Tmem205, Tmem231, Acot1, Hmgcs2, Nsg1, Sncg, Pah, Ntsr2, Plin5, Ffar3, Prdx5, Mageh1, Tinagl1, Bmp2, Tmed3, S100a6, Galk1, Bsg, Slit2, Ppfia2, Dbh, Tmem102, Pcdhgb7,
Rgs4, Tmem179, Igfbp6, Grwd1, Ap3s1, Galnt11, Arhgef28, Gpr137b, Ppfibp2, Fam3a, Pcolce2, Hsd17b7, Pgm2, Scx, Abtb1, Derl3, Apool, Mmp2, Ptpn18, Gstm2, Asah1, Cdh2, Tox, Sh2d3c, Gstt2,
Bdh2, Qrsl1, Mfsd2a, Il15ra, Habp4, Rnf217, Fbxo9, Sult1a1, Zar1, Araf, Rab3il1, Clcnkb, Gm2a, Mei1, Rbp4, Nrbp2, Ghitm, Pink1, Ift27, Pcp4, Slc18a1, Ormdl2, Spns1, Slc48a1, Crym,
Dipk1a, Ifitm2, Ctrb1, Mtus2, Ube2l6, Mrm1, Plbd2, Tnfaip8l2, Cd276, C1qtnf1, Apoc4, Tm4sf4, Cd3g, Arhgef40, Acot4, Slc27a3, Large2, Gstm7, Hid1, Ly6d, Cxcl10, Syp, Klhl35, Ctsl, Nppb,
Ddx39a, Rcc2, Spp2, Stard4, Mgmt, Fbxo36, Cd9, Fahd1, Dap, Rpusd3, Lancl1
